CPC015 HT29 6H-suloctidil-10.0
Homo sapiens, Enrichr library LINCS L1000 Chem Pert

Set type: genes differentially expressed after treatment with a drug or compound
Resource: https://clue.io/

Up-regulated or higher (101):
- ABL1 (ABL proto-oncogene 1, non-receptor tyrosine kinase)
- ADCY3 (adenylate cyclase 3)
- ADCY9 (adenylate cyclase 9)
- ADH5 (alcohol dehydrogenase 5 (class III), chi polypeptide)
- AKIRIN2-AS1
- AKR1A1 (aldo-keto reductase family 1 member A1)
- AKR1C2 (aldo-keto reductase family 1 member C2)
- AKR1C3 (aldo-keto reductase family 1 member C3)
- AMZ2 (archaelysin family metallopeptidase 2)
- AP3S2 (adaptor related protein complex 3 subunit sigma 2)
- APOE (apolipoprotein E)
- APOOL (apolipoprotein O like)
- ARHGAP12 (Rho GTPase activating protein 12)
- ARHGAP28 (Rho GTPase activating protein 28)
- ASPHD1 (aspartate beta-hydroxylase domain containing 1)
- ASRGL1 (asparaginase and isoaspartyl peptidase 1)
- AVIL (advillin)
- BATF (basic leucine zipper ATF-like transcription factor)
- BTF3P11 (basic transcription factor 3 pseudogene 11)
- C5 (complement C5)
- CA12 (carbonic anhydrase 12)
- CACYBP (calcyclin binding protein)
- CAPN10 (calpain 10)
- CAV2 (caveolin 2)
- CBFA2T2 (CBFA2/RUNX1 partner transcriptional co-repressor 2)
- CCDC144A (coiled-coil domain containing 144A)
- CCDC91 (coiled-coil domain containing 91)
- CCL25 (C-C motif chemokine ligand 25)
- CD4 (CD4 molecule)
- CD6 (CD6 molecule)
- CDC14A (cell division cycle 14A)
- CDH3 (cadherin 3)
- CDHR1 (cadherin related family member 1)
- CDK2 (cyclin dependent kinase 2)
- CEP76 (centrosomal protein 76)
- CEP97 (centrosomal protein 97)
- CFAP45 (cilia and flagella associated protein 45)
- CLCN7 (Cl-/H+ antiporter 7)
- CLEC4A (C-type lectin domain family 4 member A)
- CLPX (caseinolytic mitochondrial matrix peptidase chaperone subunit X)
- CNOT8 (CCR4-NOT transcription complex subunit 8)
- COL1A1 (collagen type I alpha 1 chain)
- COPS8 (COP9 signalosome subunit 8)
- COQ8A (coenzyme Q8A)
- CPED1 (cadherin like and PC-esterase domain containing 1)
- CRBN (cereblon)
- CREB1 (cAMP responsive element binding protein 1)
- CRISP1 (cysteine rich secretory protein 1)
- CT62 (cancer/testis associated 62)
- DBP (D-box binding PAR bZIP transcription factor)
- DICER1 (dicer 1, ribonuclease III)
- DLGAP1 (DLG associated protein 1)
- DLGAP4 (DLG associated protein 4)
- DNAH9 (dynein axonemal heavy chain 9)
- DNAJC9 (DnaJ heat shock protein family (Hsp40) member C9)
- DNMT3L (DNA methyltransferase 3 like)
- DSG2 (desmoglein 2)
- DYRK2 (dual specificity tyrosine phosphorylation regulated kinase 2)
- ENOPH1 (enolase-phosphatase 1)
- EP400 (E1A binding protein p400)
- EPOR (erythropoietin receptor)
- EPS8 (EGFR pathway substrate 8, signaling adaptor)
- ERG28 (ergosterol biosynthesis 28 homolog)
- ERLIN1 (ER lipid raft associated 1)
- ESR1 (estrogen receptor 1)
- FBXO9 (F-box protein 9)
- GMNN (geminin DNA replication inhibitor)
- GORASP2 (golgi reassembly stacking protein 2)
- GRID2 (glutamate ionotropic receptor delta type subunit 2)
- HDC (histidine decarboxylase)
- HNRNPA3 (heterogeneous nuclear ribonucleoprotein A3)
- HSP90B1 (heat shock protein 90 beta family member 1)
- IGF1R (insulin like growth factor 1 receptor)
- IL22RA1 (interleukin 22 receptor subunit alpha 1)
- ITGB3 (integrin subunit beta 3)
- JUN (Jun proto-oncogene, AP-1 transcription factor subunit)
- LOXL1 (lysyl oxidase like 1)
- MAIP1 (matrix AAA peptidase interacting protein 1)
- MNAT1 (MNAT1 component of CDK activating kinase)
- NAXD (NAD(P)HX dehydratase)
- NOTCH1 (notch receptor 1)
- NPBWR2 (neuropeptides B and W receptor 2)
- NPEPL1 (aminopeptidase like 1)
- NR2F6 (nuclear receptor subfamily 2 group F member 6)
- PMP22 (peripheral myelin protein 22)
- PMPCA (peptidase, mitochondrial processing subunit alpha)
- PNLIPRP2 (pancreatic lipase related protein 2 (gene/pseudogene))
- PTK2B (protein tyrosine kinase 2 beta)
- RARB (retinoic acid receptor beta)
- RBM15B (RNA binding motif protein 15B)
- RPA1 (replication protein A1)
- RPAP1 (RNA polymerase II associated protein 1)
- RREB1 (ras responsive element binding protein 1)
- SLC27A3 (solute carrier family 27 member 3)
- SNCA (synuclein alpha)
- SOX11 (SRY-box transcription factor 11)
- ST3GAL6 (ST3 beta-galactoside alpha-2,3-sialyltransferase 6)
- SYNGR3 (synaptogyrin 3)
- TMEM258 (transmembrane protein 258)
- VAV3 (vav guanine nucleotide exchange factor 3)
- XPNPEP2 (X-prolyl aminopeptidase 2)

Down-regulated or lower (18):
- SLC35F2 (solute carrier family 35 member F2)
- ACKR1 (atypical chemokine receptor 1 (Duffy blood group))
- CCNC (cyclin C)
- WNT6 (Wnt family member 6)
- ADCK2 (aarF domain containing kinase 2)
- EID1 (EP300 interacting inhibitor of differentiation 1)
- SNHG20 (small nucleolar RNA host gene 20)
- HTR2C (5-hydroxytryptamine receptor 2C)
- PLCB3 (phospholipase C beta 3)
- HTR3A (5-hydroxytryptamine receptor 3A)
- TCF20 (transcription factor 20)
- AURKA (aurora kinase A)
- GAS2 (growth arrest specific 2)
- ZNF862 (zinc finger protein 862)
- ITGA5 (integrin subunit alpha 5)
- LPGAT1 (lysophosphatidylglycerol acyltransferase 1)
- ITGA6 (integrin subunit alpha 6)
- PLEKHH3 (pleckstrin homology, MyTH4 and FERM domain containing H3)
